Organism: Homo sapiens
Source: Enrichr library LINCS L1000 Chem Pert
Set type: genes differentially expressed after treatment with a drug or compound
Resource: https://clue.io/

Up-regulated or higher (46):
- ADCY1 (adenylate cyclase 1)
- ALDH5A1 (aldehyde dehydrogenase 5 family member A1)
- AUTS2 (activator of transcription and developmental regulator AUTS2)
- AZGP1 (alpha-2-glycoprotein 1, zinc-binding)
- BGN (biglycan)
- CA2 (carbonic anhydrase 2)
- CD9 (CD9 molecule)
- CNPY3 (canopy FGF signaling regulator 3)
- COL5A2 (collagen type V alpha 2 chain)
- CXCL10 (C-X-C motif chemokine ligand 10)
- EDN1 (endothelin 1)
- EGR2 (early growth response 2)
- FILIP1L (filamin A interacting protein 1 like)
- GADD45B (growth arrest and DNA damage inducible beta)
- GDPD5 (glycerophosphodiester phosphodiesterase domain containing 5)
- H2BC21 (H2B clustered histone 21)
- H4C3 (H4 clustered histone 3)
- HBB (hemoglobin subunit beta)
- IDH2 (isocitrate dehydrogenase (NADP(+)) 2)
- INAVA (innate immunity activator)
- LGALS3 (galectin 3)
- MAFF (MAF bZIP transcription factor F)
- MAPK13 (mitogen-activated protein kinase 13)
- MOXD1 (monooxygenase DBH like 1)
- OSR2 (odd-skipped related transciption factor 2)
- PLCB4 (phospholipase C beta 4)
- PROM1 (prominin 1)
- RAB25 (RAB25, member RAS oncogene family)
- RELB (RELB proto-oncogene, NF-kB subunit)
- RUBCNL (rubicon like autophagy enhancer)
- SEMA5A (semaphorin 5A)
- SERPINF1 (serpin family F member 1)
- SFRP1 (secreted frizzled related protein 1)
- SFRP4 (secreted frizzled related protein 4)
- SLC24A3 (solute carrier family 24 member 3)
- SOX4 (SRY-box transcription factor 4)
- SPON2 (spondin 2)
- STIMATE (STIM activating enhancer)
- SULF1 (sulfatase 1)
- SYNE2 (spectrin repeat containing nuclear envelope protein 2)
- TGFB1I1 (transforming growth factor beta 1 induced transcript 1)
- TGFBR3 (transforming growth factor beta receptor 3)
- TIMP3 (TIMP metallopeptidase inhibitor 3)
- TRD (T cell receptor delta locus)
- TRDV3 (T cell receptor delta variable 3)
- TUBB2B (tubulin beta 2B class IIb)

Down-regulated or lower (36):
AHNAK, AK4, AKAP12, ALDH1A1, ALDOC, ATP1A1, BASP1, BNIP3, BST2, CP, DDIT4, FABP5, FAM162A, GCLM, GPI, HP, IFI44, ISG15, MRPS30, MT1E, MT1F, MT1X, P4HA1, PAX8, PGK1,
PGM1, PHGDH, PLOD2, PSAT1, SCD, SERPINE2, SLC35F2, SRPRB, TARS1, TFAM, TRAPPC3

Gene set: LJP006 HA1E 24H-sirolimus-0.12
